CPC009 PC3 6H-BRD-K47147974-10.0
Homo sapiens, Enrichr library LINCS L1000 Chem Pert

Set type: genes differentially expressed after treatment with a drug or compound
Resource: https://clue.io/

Up-regulated or higher (8):
DNMT1, HSPG2, KIR3DL1, LOC100508797, NPEPL1, OR7A5, SFRP1, UCP3

Down-regulated or lower (4):
ATF1, FGA, GAS2, HNRNPH3
